Organism: Mus musculus
Source: Enrichr library RNAseq Automatic GEO Signatures Mouse
Set type: genes differentially expressed between conditions of a GEO RNA-seq study

Up-regulated or higher (250):
Csf2rb2, 9930111J21Rik2, Fcrl1, Timm17b, Ighv5-17, Or2v1, Ttyh2, Lfng, Cd48, Ifi47, Dhrs3, Adgrl4, Crlf2, Adgrl1, Fn1, Galnt15, Ccnd1, Ubd, Sesn1, C1ra, Lynx1, Arl4c, Them7, Bmp2k, Ggta1,
CAAA01147332.1, Coro7, Add3, Laptm5, H2-Eb2, Epsti1, Cgnl1, Tlr7, Ptprf, Il1r1, Sstr2, Wdfy4, Ighg2b, Cd52, Slc35a2, Slc16a11, Gvin-ps6, Apcdd1, Clec10a, Ccn2, Sell, Clec2i, H60b, Casp1, Ltc4s,
Mctp2, 9930111J21Rik1, Arhgap27, Dntt, Tnfaip8l2, Mef2a, Epb41l4b, Irag1, Kcnk12, Gm8108, Mcpt8, Ifi203, Clec2f, Npl, Arap2, Nmral1, Anxa2, Sema6d, Snn, Calcrl, Gm44245, Sv2a, Mex3b, Tbxa2r, Fbn1,
Cnn3, Kcnip3, Plp2, Ccdc40, Nlrc5, Gm9429, Myadm, Igkv6-25, Hpse, Tubg2, Lcp1, Flt3, Slc44a2, Pip4k2a, Rara, Bend4, Fbp1, Pim2, Ighg1, Il17rb, Gbp3, Grem1, Mafb, 1500009L16Rik, Glod5,
Gm5111, Psmb8, Gm2237, Cxcl12, H2bc27, Exoc3l2, Frmd4b, 1700025G04Rik, Cyp4b1, Luzp1, Arhgef37, Gnptab, Nsg2, Chga, Mn1, Mab21l2, Fgf13, Atp4a, Tasl, Galnt9, Me3, Tespa1, Kmo, Klhl30, Pou2f2,
C920009B18Rik, Smox, Irf2bpl, Rpl9-ps6, Ptp4a3, Rubcnl, Fam117a, C1qtnf1, Slc26a11, Mob3a, Lck, Gm2a, Retreg1, Bcl2, Rgl1, P2ry14, Itgal, Plxnb2, Irf5, Lrp1, Hdac6, Lat2, Tnfsf8, Cox6a2, Cdk2ap1rt,
Cd180, Miga1, Cd2ap, Sting1, Peak1, Igkv9-124, Lifr, Emp1, Rnf13, Atp1a3, Ighv5-9-1, Ighv1-82, Zfp36, Twsg1, Milr1, Pdzd4, Litaf, S100a6, Susd3, Gm2541, Egfl7, Fabp4, Macroh2a1, B4galnt2, Dgke,
Itln1, Fam234a, BC028528, Camk1d, Tcf4, Pigx, Ighv7-3, Tpm4, Tmprss4, Plxnb3, Macroh2a2, Ifi213, Cd96, Plekhh3, 1700001O22Rik, Sgk3, Hrh2, Lsp1, Hmgb1-ps8, Smim14, Ociad2, Mcpt4, Crip1, Gm5540, Stxbp4,
Notch1, Kansl1l, Gltp, Whrn, Fyb1, Dzip1, Plekha7, Lgmn, Ctss, Rbp7, Zdhhc15, Cd244a, Jakmip1, Il2rg, Il10ra, Sulf2, Ier5, Parp3, Ccdc9b, Trf, Rab3il1, Trpv2, Iglc3, Abcg1, Entpd5,
Irf1, Arhgef16, Sgsh, Ighv8-12, Pappa, Il12a, Mgat1, Igkv6-13, Ighd, Il12rb1, Gm10778, 9030619P08Rik, Cnpy3, Igkv6-17, Kcng1, Sema4d, Rasa4, Cdh5, Mcur1, Pvr, Rasal1, Gm11223, Itgb7, Psmb9, Ly9

Down-regulated or lower (250):
2810021J22Rik 9130008F23Rik Aatk Abca13 Aff1 Aff2 Agap1 Agps AI661453 Alas1 Anxa3 Aoah Aplp2 Arid3a Art4 Ascl2 Atp11a Atrn B4galt6 Boc C3 Cables1 Carnmt1 Cask Cavin1
Cc2d2a Cd63 Cdh23 Cdk5r1 Cebpe Celsr3 Cfap57 Chchd7 Chd7 Chit1 Chst13 Cldn15 Clec4b2 Clip3 Cracr2b Creb3l2 Csgalnact2 Ctnnd1 Ctsg Cwc22 Cwc22rt1 Cwc22rt2 Cwc22rt3 Cwc22rt4 Cwc22rt5
Cwc22rt6 Cwc22rt7 Cyp26b1 D630023F18Rik D630039A03Rik Dio2 Dlg2 Dpf3 Dsc2 Dstn Dtx4 Dusp4 Elane Etl4 Evc Evc2 F10 Fam13a Fam181b Far2 Faxc Fbh1 Fcnb Fgl2 Fhip1b
Fkbp1b Foxa3 Fstl1 Fzd8 Galc Gas7 Gdf3 Gfi1 Gm15519 Gm15770 Gm16372 Gm4767 Gm5576 Gm5960 Gm7353 Gm8399 Gng11 Gpc1 Grb10 Gstm1 Gstm2 Gucy1a2 Hk3 Hmga2 Hnf4a
Hsd11b1 Idh1 Ifitm7 Ifngr1 Igf1r Igsf6 Ikbke Ikzf4 Il11ra3 IL1F9 Il1rl2 Itga2 Jam2 Kazald1 Kcna4 Kif1b Klf9 Lhcgr Lrp4 Lrrn3 Lta4h Ltb4r1 Ly6c2 Mamdc2 Masp2
Mctp1 Medag Megf9 Mfap3l Mgam Mgam2-ps Mill2 Mllt3 Mmp19 Mmp28 Mmrn1 Mogat2 Morc4 Mpl Mpo Mpped2 Ms4a3 Mtus1 Nav2 Ncam1 Ndn Neb Nfxl1 Nhsl2 Nrk
Nucb2 Obsl1 Olr1 Papss2 Pclo Pdcd4 Peg12 Pgr Phkb Pitpnm2 Pitx2 Pkdrej Plag1 Plagl1 Plcb1 Plekhb1 Plekhg6 Plpp5 Plxna1 Plxna4 Pm20d1 Ppic Ppp1r36dn Prom1 Prss3b
Prtn3 Pstpip2 Ptgr1 Ptgs1 Ptpn14 Ptprk Ptpru Pwwp3b Pxylp1 Pyroxd2 Rab44 Rassf8 Rflnb Rgcc Rhob Rhou Rimbp3 Rnf125 Rnf17 Rnf208 Rnf217 RP24-364D22.5 Rps18-ps5 Rps6ka2 Rps6ka6
Rtkn Sdc2 Serpine2 Serpinf1 Sgms2 Sh3pxd2b Shisa9 Shroom1 Gda Slc6a15 Slc7a2 Slit2 Sncaip Sowahd Sox6 Spin4 Srgn Stc2 Sult1a1 Sytl5 Tchh Tcn2 Tfpi Tfr2 Tgm2
Tiam1 Tie1 Tinagl1 Tm7sf3 Tmx4 Trem3 Trim43c Trim45 Trpc6 Tshr Tspan18 Tspan9 Tspoap1 Ttc21a Ttc23 Ubap2 Ubb-ps Ube2r2 Vegfa Xlr3a Xlr3b Zbtb16 Zfp462 Zfp568 Zgrf1

Gene list: Comparison Mg-G1 Marrow Lsk GSE85750 1
Study: GSE85750
